# Peretinoin_LS 180

Organism: Homo sapiens
Source: Harmonizome dataset Tahoe Therapeutics Tahoe 100M Perturbation Atlas
Set type: drug perturbation
Association: gene-drug perturbation associations by differential expression of gene following drug perturbation
Measurement: gene expression by RNA-seq

Peretinoin perturbation in LS 180 cell line (Tahoe Therapeutics)

Increased expression (100):
FLNB, MYH9, ACTG1, TMSB10, MYO5B, ASPH, ITGA2, HSP90AA1, ANXA2, AHNAK, SPTBN1, SAMD4A, LAMC2, FHIP1A, KRT8, TMSB4X, LMO7, AKAP12, ACTN4, YWHAZ, HNRNPA2B1, TRIO, HSPA8, ERRFI1, TPM4,
ZFAND3, RPL3, LAMB3, APP, PLEC, MACF1, PGK1, ITGB1, ADAM9, GPRC5A, SPTAN1, RAP1B, ATXN1, AFDN, LPP, ANXA3, APBB2, DSPP, KDM3A, EEF2, NDRG1, PARD3, DCBLD2, CALM2, USP53,
EPB41L2, KRT18, TSC22D2, ANKRD11, HSP90AB1, ANKRD10, PITPNC1, HNRNPH1, CCNY, MPRIP, SLC35F3, MYL6, NEDD4L, TPM3, FAM13A, EZR, RTN4, SMYD3, TPT1, TEAD1, PRRC2C, DSG2, RPS3, DYNC1H1, SRRM2,
F3, RPS12, EIF4G2, AKAP13, SNX9, PSME4, NPSR1, MGAT5, FLNA, JMJD1C, GRIN2B, CEACAM5, DOCK5, FRMD5, NUMA1, KLF6, ANXA1, DNAJC1, CD2AP, PPARD, MAP4K4, SLMAP, KLC1, SPAG9, MYO6

Decreased expression (100):
MUC6, GAPDH, SLC12A2, HSPA5, SLC7A11, GMDS, FTH1, GPHN, GOLGA4, LOC102724023, TRIM2, NALF1, ATP1B1, MUC5AC, RPL35A, TTC3, MYO1E, FOS, GDF15, MLEC, P4HB, ITPR2, ATP5F1B, PTMA, RBPJ,
PHLDA1, AKAP9, IARS1, POF1B, MUC5B, PTEN, TNFRSF21, PABPC1, ATF4, CEMIP2, HSP90B1, TGFBR2, SNTB1, VEGFA, MON2, NUCB2, ESYT2, RNF145, SCD, CYSTM1, PIP5K1B, MED13, FNDC3B, PPDPF, NEDD9,
GCC2, NT5C3A, PKP2, PTPRE, PCDHB16, PPARG, MMAB, TAS2R14, FOSB, SOX9, MT1E, NR4A2, TMED10, CACNB2, PTPRR, SCARB2, FBXO32, PER2, CYP2S1, REV3L, ANK3, TUBB4B, NFIA, MLF1, PAN3,
KHDRBS1, EEPD1, FNDC3A, MBNL2, NEBL, TMEM135, ADIPOR2, UBE2R2, CYB5R3, RNF43, HMGA1, FAAH2, GOLPH3L, EFNB2, LCORL, USP6NL, RORA, ANKRD17, NAALADL2, MARCHF3, PDIA3, PCK1, TENT5A, FTL, CEMIP
